# CC-14-WK34_0.1uM

Organism: Homo sapiens
Source: Harmonizome dataset NIBR DRUG-seq U2OS MoA Box Gene Expression Profiles
Set type: drug perturbation
Association: gene-drug perturbation associations by differential expression of gene following drug perturbation
Measurement: gene expression by RNA-seq

Dose=0.1uM, Nomifensine, Dopamine Reuptake Inhibitors;Norepinephrine Reuptake Inhibitors targeting SLC6A2 (Novartis, 4528)

Increased expression (128):
XKR3, RPS17, SF3B5, RPS27A, RPS12, PFDN5, FAU, RSL24D1, RPS29, RPS24, RPS10, RPS21, NDUFB2, UQCRQ, RPL27A, RPL26, PSMB1, HINT1, RPL31, RPS13, RPL22, TUBA1B, RPLP1, CCNB1, RPL15,
NDUFA6, DYNLL1, PAGE2B, DMAC1, COX7A2, RPS15A, ATP5MG, RPS7, YWHAB, UFD1, MRPL51, NBEAL1, RPL23, MT1E, RPL9, UQCRH, NDUFC2, GSTO1, NDUFA12, ANXA2, POLR2G, SNRPD3, PPIA, RPL27, CHCHD2,
RPS3A, PCNA, COX6A1, ATP5F1A, UQCR10, ATP5PO, RPL19, MGST2, GGT1, RAB11A, COX6C, COPS6, NDUFB6, PSME2, PRDX4, MTCH2, RPLP2, RPS11, PSMA5, APOBEC3B, CCT5, DNAJA1, NDUFB9, ATP5IF1, TXNDC17,
RPS14, SOD1, SNRPG, UQCR11, ANAPC16, RPL13A, NDUFB11, SFT2D1, PSMB4, BOLA2B, RPL34, TMEM258, RPS8, RBX1, COX5A, SRI, RPS20, RPL35, TUBA1C, TXN2, RPS23, PSMA3, RNF181, MALSU1, SNU13,
MRPL36, DDTL, NDUFV2, S100A10, COXFA4, MDH2, KPNA2, GHITM, NACA, SRP14, LAMTOR4, BEX2, DBI, RNASE1, TMA7, BEST1, TIMM10, TUBA1A, MRPL41, SOAT1, NOL7, UBC, NME1, MRPL52, PSMB6,
CCT2, UPP1, ATP5MF

Decreased expression (67):
- CALB2 (calbindin 2)
- UBL4A (ubiquitin like 4A)
- PKM (pyruvate kinase M1/2)
- MARCKSL1 (MARCKS like 1)
- PPP2R1A (protein phosphatase 2 scaffold subunit Aalpha)
- HDGFL2 (HDGF like 2)
- ATP6V0C (ATPase H+ transporting V0 subunit c)
- VPS72 (vacuolar protein sorting 72 homolog)
- NUTF2 (nuclear transport factor 2)
- FDXR (ferredoxin reductase)
- DDX54 (DEAD-box helicase 54)
- SAFB (scaffold attachment factor B)
- FASN (fatty acid synthase)
- ESYT1 (extended synaptotagmin 1)
- ACIN1 (apoptotic chromatin condensation inducer 1)
- SF3B4 (splicing factor 3b subunit 4)
- PLAT (plasminogen activator, tissue type)
- ACTN4 (actinin alpha 4)
- CKAP5 (cytoskeleton associated protein 5)
- FLNA (filamin A)
- TLN1 (talin 1)
- LRPAP1 (LDL receptor related protein associated protein 1)
- PPME1 (protein phosphatase methylesterase 1)
- STIP1 (stress induced phosphoprotein 1)
- ZNF580 (zinc finger protein 580)
- SNX17 (sorting nexin 17)
- KRT75 (keratin 75)
- TK1 (thymidine kinase 1)
- CHD4 (chromodomain helicase DNA binding protein 4)
- KDM1A (lysine demethylase 1A)
- ARF1 (ARF GTPase 1)
- CNPY3 (canopy FGF signaling regulator 3)
- NFYC (nuclear transcription factor Y subunit gamma)
- ARHGDIA (Rho GDP dissociation inhibitor alpha)
- RAB43 (RAB43, member RAS oncogene family)
- RAVER1 (ribonucleoprotein, PTB binding 1)
- TUBGCP2 (tubulin gamma complex component 2)
- DAXX (death domain associated protein)
- USP5 (ubiquitin specific peptidase 5)
- LMNA (lamin A/C)
- OGFR (opioid growth factor receptor)
- GRN (granulin precursor)
- PNPLA2 (patatin like domain 2, triacylglycerol lipase)
- FKBP4 (FKBP prolyl isomerase 4)
- RGL2 (ral guanine nucleotide dissociation stimulator like 2)
- AMPD2 (adenosine monophosphate deaminase 2)
- ELAC2 (elaC ribonuclease Z 2)
- EXOC3 (exocyst complex component 3)
- BMP4 (bone morphogenetic protein 4)
- HOXB7 (homeobox B7)
- EIF3B (eukaryotic translation initiation factor 3 subunit B)
- HDLBP (high density lipoprotein binding protein)
- BMP7 (bone morphogenetic protein 7)
- KRT81 (keratin 81)
- REXO2 (RNA exonuclease 2)
- EXOSC10 (exosome component 10)
- UBTF (upstream binding transcription factor)
- LONP1 (lon peptidase 1, mitochondrial)
- C11orf68 (chromosome 11 open reading frame 68)
- TAOK2 (TAO kinase 2)
- SCAF1 (SR-related CTD associated factor 1)
- FSCN1 (fascin actin-bundling protein 1)
- AACS (acetoacetyl-CoA synthetase)
- SLC10A3 (solute carrier family 10 member 3)
- PMEPA1 (prostate transmembrane protein, androgen induced 1)
- EEF2 (eukaryotic translation elongation factor 2)
- TMCC2 (transmembrane and coiled-coil domain family 2)

Link: https://pubchem.ncbi.nlm.nih.gov/compound/4528
